# BRD-K07484899

Organism: Homo sapiens
Source: Harmonizome dataset LINCS L1000 CMAP Chemical Perturbation Consensus Signatures
Set type: small molecule perturbation
Association: gene-small molecule associations by differential expression of gene following small molecule perturbation
Measurement: gene expression by L1000 assay

Increased expression (250):
INSL3, ASCC3, PRKACA, ATG3, FUT1, TCP11, PDHA2, NR1H2, UFM1, MRPS10, CDC14A, TES, BCAT2, CLPB, UBQLN3, CCDC134, TRAPPC8, ELAVL2, OXCT2, UBE2J1, PLAAT3, KCNMB2, ARHGAP28, MMP10, MEST,
RTN2, RAD17, KLK10, ZGPAT, ALLC, EBI3, REEP1, ODF1, MRPL2, ST7L, ACTL7A, RSPH6A, PRR15L, TACO1, DPYSL3, IL36G, AMIGO2, TFAP2A, PRM2, RBM8A, SMCP, DDX4, KLK11, LILRA1, BRDT,
INTS7, FKBP8, CAMSAP2, TAF11, TBXAS1, CYP3A7, PRM1, PIWIL2, STK10, AGL, SLC35A5, MROH7, SENP5, NEFH, TXNL4B, AOAH, CHRM3, RABIF, EFCAB14, NR1I3, WT1-AS, MED20, MIA3, TOP3A, AGGF1,
RAP1B, RRP15, ACTL6A, ATP8A2, BMP8B, ACTN3, TBCCD1, ADAM30, RNF43, FBXW2, CFTR, CNPY3, FRMPD1, CETN3, LIMK2, ALX4, SHISAL1, C6, SRY, MKKS, IFITM2, PSMD5, CTSF, AP2M1, PEX5L,
SARS1, HOXD3, DUSP21, ONECUT2, VNN2, NUP88, PCYOX1L, APOA1, KCNB2, LSG1, BRAP, GADD45A, OR2J2, GIMAP6, RGS3, SLC8A1, CETP, GFOD1, PAK2, DCAF15, TNP1, NDOR1, EHBP1L1, CDC42EP3, ABHD8,
TH, CDH18, PLG, AFDN-DT, FAM30A, ATP10B, APOBEC2, LMNB1, AOX1, FBXO24, OTOR, UBE3B, PNPLA6, IL1B, CALB1, OTC, NECTIN3, GCNT4, CLSPN, SLC4A3, ANKRD2, CTAG2, NAPA, CPTP, TSSK2,
CCNE1, ATPAF2, SLC1A5, HCFC2, CEP63, AADAC, MYH13, CYP17A1, TULP2, SMYD3, KNG1, DEGS1, MTREX, FRS3, NID1, PID1, SLC13A4, GRM8, INHBB, PCDHGC3, SOX2, USP32P2, RYR1, STXBP5L, CAPZA1,
ETNK2, ASS1, PACS1, GBP1, ADAM23, FABP1, PPP2R5B, TNFSF4, KCNK2, ACSBG2, SAMHD1, CELP, CC2D1A, GATA4, C1QTNF1, MTSS2, FBXO28, FST, INHBE, GID4, RBMS3, GAS8-AS1, HIC1, MISP, PSMC5,
PTPRG, ZBED2, SLITRK5, FZD9, ATRNL1, HSPB3, CSF3, GALNT8, ATP11B, SCARB1, ACRV1, SYT13, MRPL28, DNAJB5, MTRR, TSBP1, NAT8B, NACA4P, PMS2P4, APOA4, SOCS7, DPP4, GCDH, PLXNB2, POU3F3,
TSPAN5, TIPRL, ANGPTL8, C8B, LRRC8D, PRDM14, C2, SOS2, TSHZ2, ARL15, ACP3, LDHAL6B, ADH5, NCDN, DHODH, CFHR4, SBNO2, SLAMF7, MLLT1, FHOD3, ACSL1, AQP9, FGFR4, WDR3, IFITM1

Decreased expression (195):
SERTAD3, SLC16A6, FMOD, GALNT12, GRIA2, CA8, CREBZF, CIB1, IQCK, CRIP1, ZNF280A, MSX1, MYOC, PPP1R3C, FOXC1, TRAK1, F13A1, ZNF43, PSD3, PDCD6IP, PTER, MED17, ACVR2B, PIERCE1, SEC24B,
INSL4, PDXDC1, ITPR1, AGTR2, UGP2, REPS1, DNAJC10, ANKRD17, GTF3C3, LRBA, CATSPERB, MUC5AC, PCNT, SLC4A4, UCHL1, LINC00472, STK24, RPS20, MCOLN3, RAMP1, UBA52, AMFR, CFAP44, PDCD6, STYK1,
DIP2C, MAEA, WEE1, MPC2, SEPTIN11, PSMB4, NQO1, HMGA2, GDE1, DGUOK, RHOF, TGIF1, MERTK, PRDX1, PABPC1, RASA4, COMT, TACC2, CCNJ, TCTN3, CYBA, TMEM43, CPD, DCP1A, ATP5MG,
CCNG2, ID1, TOX3, AKR1B10, PSCA, GORASP1, SEC61A2, LRP5L, WBP1L, COL9A3, RTCA, RAB5IF, LGR5, TRRAP, HLA-DMB, DHRS2, PIR, ELANE, TXN, SCCPDH, FGFR1, ZNF107, PLCH1, DOCK1, RPL36AL,
OCA2, NUDT18, CCL17, SPATS2L, CALU, PGD, LRIG1, SS18L2, GOLGA4, MARCHF5, IFIT2, ASPH, TASOR2, PLA2G10, SMO, SMAD7, DNMBP, GABRD, CAPN9, NDUFB2, SIK3, FARP1, TESC, GSTT2, SCAND2P,
PTPRM, EIF1B, LRP2, S100P, AHCYL2, PDE4DIP, SLC2A11, RPS8, PDE10A, MCF2L, IFT52, LONRF3, ZDHHC11, TENT5A, TAF1D, BBOF1, CHCHD2, ALDH18A1, BCR, WDR19, MIA, SCAF4, OSBPL1A, TRPC4AP, TCTN1,
SLC26A10P, PLEKHB1, PJA1, FRY, SLBP, LTF, RELN, SLC25A5, TFG, CCL13, CCNT2, SLC22A5, MREG, ZNF75D, KCNE4, PDK3, ZMYND11, FAM114A1, E2F5, CCDC92, ARHGAP17, SCUBE2, PPP3CA, TMEM243, UPF3A,
RPS16, SF3B5, RAB9A, TMEM135, SULT1A2, HSPE1, MLLT10, TCEAL9, MCM9, KYNU, RASGRP1, DUSP10, ALOX15, HMGN1, HGSNAT, COQ10B, GIGYF2, HRK, PRKDC, ZNF93
